# Genes Changed In OPCs Of HD Patients Vs Control PMID32681824

Organism: Mus musculus
Source: Enrichr library HDSigDB Mouse 2021
Set type: gene signatures collected for Huntington's disease research
Resource: https://www.hdinhd.org/

Genes (745):
Bcl6, Ank2, Rab11a, Grm7, Tubb2a, Mpdz, Asap1, Gpnmb, Eid1, Slc24a2, Kif13a, Kif1b, Pmp2, Bnip3l, Unc5c, Spred1, Frmd5, Sptbn4, Hspb1, Birc6, Shisa9, Hecw1, Rpl10-ps3, Brinp1, Cacna2d1,
Ica1, Map2k4, Limd1, Sash1, Cd46, Fxr1, Kcnip4, Cdh18, Rapgef4, Tax1bp1, Mapk10, Csrnp3, Adgrb3, Tiam2, Nr6a1, Rpl6, Rfx3, Nkain4, Dnajb1, Bcr, Pard3, Enah, Hsph1, Hspa5, Erc1,
Macf1, Eml4, Chordc1, Zfpm2, Gapdhrt2, Shc3, Kcnip3, Astn2, Pcdh9, C1ql1, Apbb2, Terf2ip, Ctnna3, Sgcz, Apold1, Gpcpd1, Hif3a, Tfdp2, Aig1, Dpp10, Ino80d, Tmeff2, Cd9, Dpysl5, Cntn3,
Klf15, mt-Nd4, Cdkl1, Lpp, Ccdc66, Ttc17, Ankrd10, Ptprs, Sipa1l3, Upp2, Phykpl, Rasal2, Itm2c, Mbnl2, Ano4, Nrcam, Napepld, Col27a1, Fam110b, Dnajb2, mt-Nd4l, Kcnj3, Apod, Nfix, Caln1,
Rora, Sox13, P3h2, mt-Atp6, Dnm3, Lcor, Ryr3, Itpr2, Fth1, Gnptab, Nos1, Adgrl3, Ddah1, Plppr1, mt-Co3, Cxxc4, Lrrc4c, Abat, Sgk1, Cdh20, Scg3, Mgll, Tmem132d, Trhde, Sbf2,
Anks1b, Osbpl8, Fbxl7, Tcf4, Kansl1, Nrxn1, Nrxn2, Slc44a1, Rpl14, Rab3c, Bex1, Gpm6a, Pde4d, Chd2, Rpl23a, Tspan5, Kif3a, Shroom4, Vcan, Rdx, Mpped2, Sema5a, Syn2, Abhd2, Wdpcp,
Ttc6, Slc39a11, Prrc2c, Utp23, Cacna2d3, Spcs2, Prune2, Magi1, Cpeb3, Epc1, Ncald, Plcl1, Stk32b, Mmd2, Abr, Clvs1, Chst3, Kdm4b, Frmd4a, Ajap1, Nfasc, Hnrnpdl, Zdhhc14, Auts2, Cdh10,
Sgce, Pard3b, Rpl15, Basp1, Fam222a, Ash1l, Pgrmc1, Dscam, Cd63, Ankrd55, Igf1r, Mrps6, Il1rap, Hip1, Npas2, Amz1, Ntng1, P4ha1, Tnr, Ppm1b, Pdxdc1, Smyd3, Cspg5, Dnah11, Prkce,
Zfhx4, Arfgef3, Calm1, Capn2, Tmem132c, Rpl29, Col19a1, Lrp1b, Pde7b, Sat1, Olig1, Tuba1a, Lrrtm4, Secisbp2, Srp14, Pds5a, Ephb1, Ppp2r3a, Cxadr, Atp2b4, Zmynd8, Slc22a17, Atp2b1, Gria4, Pmepa1,
Saraf, Myo9b, Gmds, Tmem163, Hfm1, Syne2, Rab10, Crebbp, Kcnh8, Slc24a3, Ormdl1, Hnrnpc, Galnt2, Dhrsx, Hs3st1, Sorcs2, Agap1, Pak1, Upf3a, Prex2, Cdh13, Bptf, Rnf150, Pip4k2a, N4bp2l2,
Ncam1, B2m, Mdh1, Syne1, Pdzrn3, Dock9, Ndufv1, Hectd1, Srsf7, Tnks, Erbin, Galnt13, Pcdh7, Col9a2, Pllp, Cadm2, Robo2, Golga2, Cadps, Sorbs2, Usp54, Xylt1, Ptprt, Taok3, Hspa4l,
Fmn2, Col9a1, Ric3, Spon1, Nktr, Tsc22d1, Plcg2, Hspa1b, Cpe, Aatk, Rpl30, Mon2, Lrrfip1, Agbl4, Pdcd6ip, Cd82, Bcan, Phf21a, Cacnb2, Rapgef5, Grid2, Zbtb16, Ddx24, Nova1, Rev3l,
Sgms1, Col9a3, Fut9, Fam13a, Tmsb4x, Kcnma1, Ptprg, Megf11, Fmnl3, Ptn, Ghr, Nedd9, Hsp90aa1, Srsf5, Hdac4, Mapt, Dbi, Clasp1, Mdga2, Mast4, Zfhx3, Zcchc14, Hnrnpa2b1, Mmp16, Uri1,
Mapk8, Rasgef1b, Pdzd2, Galr1, Cobl, Zcchc24, Kctd8, Lingo1, Lrfn5, Rnf157, Ptprk, Gtf2ird1, Tcf25, Ckb, Gramd1b, Ntrk2, Arhgap24, Tnrc6b, Chst11, Gab1, Map1a, Strbp, Atf7ip2, Slc27a6, Elavl3,
Slc30a10, Pbx3, Gpatch2, Slc26a3, Ctnnd2, Epn2, Gprasp3, Cacna1g, Adgrl1, Nfia, Rcn2, Shc2, Syt11, Cst3, Osbpl1a, St6gal2, Mib1, Srrm2, Akt3, Nckap5, Hmgn1, Kctd16, Actg1, Eef1a1, Klrd1,
Il1rapl1, Tcf7l1, Dlgap4, Wwp2, Gprc5b, Gpr17, Hibch, Acap3, Kcnq2, Pcp4, Dip2c, Fkbp5, Magi2, Pxk, Myt1l, Spock1, Dnm1l, Msi2, Tubb2b, Tmem108, Map3k5, Cryab, Pde5a, Scg5, Lrrc7,
Sgip1, Pex5l, Zeb2, Atp1a1, Cpeb4, Shisa6, S100b, Rbm39, Gins3, Mbnl1, Zer1, Csmd1, Tmbim6, mt-Nd5, Rims2, Rhobtb3, Tob2, Dock1, Fam13c, Samhd1, Rit2, Zmat1, Serinc5, Npas3, Pcmtd2,
Myo16, Yme1l1, Cmc2, Nsf, Ndufaf6, Rps7, Apcdd1, Lrp6, Rnf220, Eif4a2, Lima1, Xkr4, Stk32a, Dst, Col11a1, Gria2, Cadm1, Grik1, Plxdc2, Actb, Armcx4, Gpr155, Slc9a9, Man2a1, Lrrfip2,
Sox5, Gfap, Hnrnpr, Dgkb, Best3, Slc1a2, Plpp4, Cab39l, Nrg3, Irs2, Cirbp, Fgf12, Papola, Tiam1, Nfib, Ryr2, Ube4b, Arpp21, Vegfa, Map2, Dpp6, Ptges3, Lifr, L3mbtl4, Psap,
Cradd, Ubb, Eml2, Tspan7, St18, Sgcd, Arhgef6, Bcas3, Dpysl3, Ankub1, Ptpn13, Zhx2, Mkln1, Naalad2, Dscaml1, Rfx4, Bbs9, Rnf111, Tns1, Tarbp1, Nlgn1, Kat2b, Cacna1a, Apoe, Mff,
Adgrg1, Chst9, Kiz, Specc1, Rpl10a, Atp8a1, Mthfs, Kazn, Ndrg2, P2rx7, Plat, Sfpq, Ago2, Ophn1, Syt17, Srsf11, Crlf3, Rap1gap, Zbtb20, Nhsl1, Ensa, Afap1, Srgap1, Pcsk1n, Pkd1,
Dixdc1, Plekha6, Pbp2, Lama4, mt-Nd1, Fhod3, Tbl1xr1, mt-Co2, Ptprj, Ubr5, Scarb2, Abcg1, Wipf1, mt-Cytb, Asic2, Maml2, Cers4, mt-Co1, Rxra, Csgalnact1, Lrrc1, St8sia5, Sumf1, Adk, Fus,
Pitpnc1, Galnt7, Sos1, Bex6, Galnt1, Clip2, Wsb1, Srebf2, Arid5b, Kcnq1, Cecr2, Klf12, Apoo, Phactr3, Cux2, Rps15, Susd4, Zfyve16, Smchd1, Zhx3, Syt14, Baz2b, Nrxn3, Prkd1, Marcksl1,
Ppp1r9a, Ahi1, Gng7, Cntn5, Camkmt, Pik3ca, Bcl2l14, Bex3, Prkcb, Sem1, Tuba1b, Lsamp, Ccser2, Sik3, Zdhhc21, Pcnx4, mt-Nd3, Papolb, Susd1, Lrmda, Scrg1, Pigc, Cacna1e, Sema3e, Klhl23,
Gpatch2l, Rin2, Senp7, Rad18, Tut4, Ranbp17, Per3, Kcnip1, Mgst1, Zmiz1, P2ry14, Rftn2, Rpl11, Bach1, Grm5, Cdh19, Spata6, Sgk3, Castor2, Nt5e, Hdac9, Rab31, Fgf14, Dcc, Insr,
Spock3, Trpc1, Eif1, Ptprz1, Phactr1, Mbp, Rtn4, Fmnl2, Thbs4, Atxn1, Hspa1a, Ncam2, Ctnna2, Unc79, Etv1, Foxn2, Mroh9, Csmd3, Pde4dip, Pde4b, Gpc6, Son, Hmgb1, Kcnd2, Slc1a3,
Coxfa4, Ddx18, Palld, Pkp4, Prmt2, Fam193a, Arpp19, Gsg1l, Crispld2, mt-Nd2, Sox4, Egfr, Ap3d1, Rbfox1, Kif3c, Sorbs1, Serpine2, Fnbp4, Msra, Dynll1, Atrnl1, Trim2, Tnk2, Abca1, Sntg1,
Timp3, Phyhipl, Ntrk3, Lpgat1, Dpysl2, Tox, Acaca, Prpf4b, Snrnp70, Dip2b, Plp1, Flrt2, Arhgap35, Xrcc5, Brd4, Dgkg, Chd9, Celf2, Crem, Plce1, Klhl28, Ddx5, Golm1, Fign, Mrps5,
Alcam, Ust, Tmtc2, Gpc5, Snap25, Rpl13, Unc80, Herc1, U2surp, Tcf12, Foxn3, Alk, Fermt1, Ccdc14, Ano6, Pnn, Abhd3, Edil3, Ptpre, Prkca, Tenm4, Fbln2, Kcnt2, Syn3, Ubc,
Taf1d, Lnx1, Dock10, Meis2, Foxp1, Ccnd3, Cep112, Sphkap, Enox1, Dock4, Leng8, Bicd1, Kansl1l, Cers6, Smarca2, Erbb4, Uggt2, Ccser1, Itm2b, Kcnab1

Study: PMID:32681824
